Cobimetinib_SW 1088
Homo sapiens, Harmonizome dataset Tahoe Therapeutics Tahoe 100M Perturbation Atlas

Cobimetinib perturbation in SW 1088 cell line (Tahoe Therapeutics)

Set type: drug perturbation
Association: gene-drug perturbation associations by differential expression of gene following drug perturbation
Measurement: gene expression by RNA-seq

Increased expression (100):
- TGFBI (transforming growth factor beta induced)
- TRIO (trio Rho guanine nucleotide exchange factor)
- EIF1 (eukaryotic translation initiation factor 1)
- TMSB10 (thymosin beta 10)
- MORF4L2 (mortality factor 4 like 2)
- SERPINE2 (serpin family E member 2)
- SOD2 (superoxide dismutase 2)
- LRRFIP1 (LRR binding FLII interacting protein 1)
- GBE1 (1,4-alpha-glucan branching enzyme 1)
- AGAP1 (ArfGAP with GTPase domain, ankyrin repeat and PH domain 1)
- MBD5 (methyl-CpG binding domain protein 5)
- USP34 (ubiquitin specific peptidase 34)
- PLOD2 (procollagen-lysine,2-oxoglutarate 5-dioxygenase 2)
- ESYT2 (extended synaptotagmin 2)
- PRELID2 (PRELI domain containing 2)
- ZCCHC7 (zinc finger CCHC-type containing 7)
- KCNMA1 (potassium calcium-activated channel subfamily M alpha 1)
- ZBTB20 (zinc finger and BTB domain containing 20)
- BACE2 (beta-secretase 2)
- SAMD4A (sterile alpha motif domain containing 4A)
- LOXL2 (lysyl oxidase like 2)
- MICU1 (mitochondrial calcium uptake 1)
- SCD (stearoyl-CoA desaturase)
- CUL4B (cullin 4B)
- FSCN1 (fascin actin-bundling protein 1)
- BABAM2 (BRISC and BRCA1 A complex member 2)
- CLIC1 (CLIC family member 1)
- MLEC (malectin)
- IMMP2L (inner mitochondrial membrane peptidase subunit 2)
- TNS3 (tensin 3)
- ENO1 (enolase 1)
- GNAS (GNAS complex locus)
- MMAB (metabolism of cobalamin associated B)
- GBP2 (guanylate binding protein 2)
- RAB10 (RAB10, member RAS oncogene family)
- SON (SON DNA and RNA binding protein)
- CD109 (CD109 molecule)
- DSCAM (DS cell adhesion molecule)
- SLC38A2 (solute carrier family 38 member 2)
- MYOF (myoferlin)
- ACTN4 (actinin alpha 4)
- RPLP1 (ribosomal protein lateral stalk subunit P1)
- RASSF8 (Ras association domain family member 8)
- RAI1 (retinoic acid induced 1)
- EIF5B (eukaryotic translation initiation factor 5B)
- PHF20 (PHD finger protein 20)
- TIMP3 (TIMP metallopeptidase inhibitor 3)
- FAM13A (family with sequence similarity 13 member A)
- DNAJC13 (DnaJ heat shock protein family (Hsp40) member C13)
- RPS6 (ribosomal protein S6)
- NFE2L1 (NFE2 like bZIP transcription factor 1)
- DNAAF9 (dynein axonemal assembly factor 9)
- COPB1 (coat protein complex I subunit beta 1)
- RPS17 (ribosomal protein S17)
- SPTBN1 (spectrin beta, non-erythrocytic 1)
- RASA2 (RAS p21 protein activator 2)
- ZNF532 (zinc finger protein 532)
- GRIK5 (glutamate ionotropic receptor kainate type subunit 5)
- ARHGAP12 (Rho GTPase activating protein 12)
- OGA (O-GlcNAcase)
- SIN3B (SIN3 transcription regulator family member B)
- COL8A1 (collagen type VIII alpha 1 chain)
- INTS6 (integrator complex subunit 6)
- SLC8A1 (solute carrier family 8 member A1)
- CCNG2 (cyclin G2)
- SBF2 (SET binding factor 2)
- STAM2 (signal transducing adaptor molecule 2)
- NAP1L1 (nucleosome assembly protein 1 like 1)
- NAV1 (neuron navigator 1)
- PARD3 (par-3 family cell polarity regulator)
- TOMM7 (translocase of outer mitochondrial membrane 7)
- ATP2C1 (ATPase secretory pathway Ca2+ transporting 1)
- NCOR1 (nuclear receptor corepressor 1)
- P4HA1 (prolyl 4-hydroxylase subunit alpha 1)
- FBXL7 (F-box and leucine rich repeat protein 7)
- UBR5 (ubiquitin protein ligase E3 component n-recognin 5)
- SEPTIN9 (septin 9)
- EIF2S2 (eukaryotic translation initiation factor 2 subunit beta)
- ANKRD27 (ankyrin repeat domain 27)
- ARHGAP21 (Rho GTPase activating protein 21)
- PRSS23 (serine protease 23)
- ITPR2 (inositol 1,4,5-trisphosphate receptor type 2)
- BMPR2 (bone morphogenetic protein receptor type 2)
- COL1A2 (collagen type I alpha 2 chain)
- CA12 (carbonic anhydrase 12)
- SKAP2 (src kinase associated phosphoprotein 2)
- CWF19L2 (CWF19 like cell cycle control factor 2)
- DYNC1H1 (dynein cytoplasmic 1 heavy chain 1)
- DCLK2 (doublecortin like kinase 2)
- SSR1 (signal sequence receptor subunit 1)
- CCT4 (chaperonin containing TCP1 subunit 4)
- HSP90AB1 (heat shock protein 90 alpha family class B member 1)
- DLGAP4 (DLG associated protein 4)
- RNF38 (ring finger protein 38)
- NUCB2 (nucleobindin 2)
- FHIT (fragile histidine triad diadenosine triphosphatase)
- SDC2 (syndecan 2)
- RPS14 (ribosomal protein S14)
- NRAS (NRAS proto-oncogene, GTPase)
- GPBP1L1 (GC-rich promoter binding protein 1 like 1)

Decreased expression (100):
- NAMPT (nicotinamide phosphoribosyltransferase)
- SERPINE1 (serpin family E member 1)
- MT2A (metallothionein 2A)
- MAP1B (microtubule associated protein 1B)
- COL6A3 (collagen type VI alpha 3 chain)
- HSP90B1 (heat shock protein 90 beta family member 1)
- TRA2A (transformer 2 alpha homolog)
- PTMA (prothymosin alpha)
- IGFBP3 (insulin like growth factor binding protein 3)
- VEGFA (vascular endothelial growth factor A)
- ELL2 (elongation factor for RNA polymerase II 2)
- CXCL8 (C-X-C motif chemokine ligand 8)
- FTH1 (ferritin heavy chain 1)
- ZNF292 (zinc finger protein 292)
- HSPA5 (heat shock protein family A (Hsp70) member 5)
- HLA-A (major histocompatibility complex, class I, A)
- RYBP (RING1 and YY1 binding protein)
- NDRG1 (N-myc downstream regulated 1)
- HDLBP (high density lipoprotein binding protein)
- STC1 (stanniocalcin 1)
- ITGA3 (integrin subunit alpha 3)
- HOOK2 (hook microtubule tethering protein 2)
- CALR (calreticulin)
- MYH9 (myosin heavy chain 9)
- COL6A1 (collagen type VI alpha 1 chain)
- HLA-B (major histocompatibility complex, class I, B)
- KMT2E (lysine methyltransferase 2E (inactive))
- ERO1A (endoplasmic reticulum oxidoreductase 1 alpha)
- NRXN3 (neurexin 3)
- ERRFI1 (ERBB receptor feedback inhibitor 1)
- IGFBP7 (insulin like growth factor binding protein 7)
- RND3 (Rho family GTPase 3)
- AP2B1 (adaptor related protein complex 2 subunit beta 1)
- PTPN12 (protein tyrosine phosphatase non-receptor type 12)
- LGALS3 (galectin 3)
- WASF2 (WASP family member 2)
- BHLHE40 (basic helix-loop-helix family member e40)
- CADM1 (cell adhesion molecule 1)
- ZSWIM6 (zinc finger SWIM-type containing 6)
- HNRNPU (heterogeneous nuclear ribonucleoprotein U)
- HILPDA (hypoxia inducible lipid droplet associated)
- PFKFB4 (6-phosphofructo-2-kinase/fructose-2,6-biphosphatase 4)
- KDELR2 (KDEL endoplasmic reticulum protein retention receptor 2)
- ECE1 (endothelin converting enzyme 1)
- EPAS1 (endothelial PAS domain protein 1)
- ASH1L (ASH1 like histone lysine methyltransferase)
- FTL (ferritin light chain)
- SND1 (staphylococcal nuclease and tudor domain containing 1)
- MEF2A (myocyte enhancer factor 2A)
- HNRNPC (heterogeneous nuclear ribonucleoprotein C)
- PKM (pyruvate kinase M1/2)
- ZFC3H1 (zinc finger C3H1-type containing)
- AKAP13 (A-kinase anchoring protein 13)
- SYNJ2 (synaptojanin 2)
- TOP1 (DNA topoisomerase I)
- NOP58 (NOP58 ribonucleoprotein)
- FUS (FUS DNA/RNA binding protein)
- PTPN14 (protein tyrosine phosphatase non-receptor type 14)
- TTC3 (tetratricopeptide repeat domain 3)
- NFAT5 (nuclear factor of activated T cells 5)
- BCAR3 (BCAR3 adaptor protein, NSP family member)
- HIPK2 (homeodomain interacting protein kinase 2)
- INSIG2 (insulin induced gene 2)
- NFKBIZ (NFKB inhibitor zeta)
- NR3C1 (nuclear receptor subfamily 3 group C member 1)
- LOC112694756 (uncharaterized LOC112694756)
- SLC4A7 (solute carrier family 4 member 7)
- RBPJ (recombination signal binding protein for immunoglobulin kappa J region)
- MAP4K4 (mitogen-activated protein kinase kinase kinase kinase 4)
- EGR1 (early growth response 1)
- HMGA2 (high mobility group AT-hook 2)
- MCL1 (MCL1 apoptosis regulator, BCL2 family member)
- CLINT1 (clathrin interactor 1)
- CAV1 (caveolin 1)
- MARCHF6 (membrane associated ring-CH-type finger 6)
- RNF145 (ring finger protein 145)
- GLIS3 (GLIS family zinc finger 3)
- UGCG (UDP-glucose ceramide glucosyltransferase)
- ZC3H11A (zinc finger CCCH-type containing 11A)
- CLEC1B (C-type lectin domain family 1 member B)
- SQSTM1 (sequestosome 1)
- IQGAP1 (IQ motif containing GTPase activating protein 1)
- GNB1 (G protein subunit beta 1)
- TLN1 (talin 1)
- ITM2B (integral membrane protein 2B)
- TMEM165 (transmembrane protein 165)
- SREK1 (splicing regulatory glutamic acid and lysine rich protein 1)
- DIS3 (DIS3 exosome endoribonuclease and 3'-5' exoribonuclease)
- CAMTA1 (calmodulin binding transcription activator 1)
- SMURF2 (SMAD specific E3 ubiquitin protein ligase 2)
- TIMP2 (TIMP metallopeptidase inhibitor 2)
- RSRC2 (arginine and serine rich coiled-coil 2)
- ANLN (anillin, actin binding protein)
- CCNL1 (cyclin L1)
- SHB (SH2 domain containing adaptor protein B)
- BASP1 (brain abundant membrane attached signal protein 1)
- EIF2AK3 (eukaryotic translation initiation factor 2 alpha kinase 3)
- TNFRSF10B (TNF receptor superfamily member 10b)
- COPB2 (coat protein complex I subunit beta 2)
- CREB3L2 (cAMP responsive element binding protein 3 like 2)
